LJP006 MCF7 24H-sirolimus-10
Homo sapiens, Enrichr library LINCS L1000 Chem Pert

Set type: genes differentially expressed after treatment with a drug or compound
Resource: https://clue.io/

Up-regulated or higher (31):
- ABCC3 (ATP binding cassette subfamily C member 3)
- ALDH6A1 (aldehyde dehydrogenase 6 family member A1)
- ANK3 (ankyrin 3)
- BNIP3L (BCL2 interacting protein 3 like)
- CCNG2 (cyclin G2)
- CERS6 (ceramide synthase 6)
- CHN1 (chimerin 1)
- ERBB2 (erb-b2 receptor tyrosine kinase 2)
- GPX3 (glutathione peroxidase 3)
- GRN (granulin precursor)
- HBP1 (HMG-box transcription factor 1)
- HMOX1 (heme oxygenase 1)
- IGF1R (insulin like growth factor 1 receptor)
- IL1R1 (interleukin 1 receptor type 1)
- KDM3A (lysine demethylase 3A)
- MARCHF6 (membrane associated ring-CH-type finger 6)
- MXI1 (MAX interactor 1, dimerization protein)
- MYC (MYC proto-oncogene, bHLH transcription factor)
- NPTX2 (neuronal pentraxin 2)
- NRCAM (neuronal cell adhesion molecule)
- OSBPL1A (oxysterol binding protein like 1A)
- RPS11 (ribosomal protein S11)
- SAMD4A (sterile alpha motif domain containing 4A)
- SERINC3 (serine incorporator 3)
- SLC1A1 (solute carrier family 1 member 1)
- SLC38A1 (solute carrier family 38 member 1)
- TIMM22 (translocase of inner mitochondrial membrane 22)
- VCAN (versican)
- WSB1 (WD repeat and SOCS box containing 1)
- ZNF277 (zinc finger protein 277)
- ZNF91 (zinc finger protein 91)

Down-regulated or lower (20):
- ADRB2 (adrenoceptor beta 2)
- C3 (complement C3)
- CA2 (carbonic anhydrase 2)
- CFB (complement factor B)
- CXCL2 (C-X-C motif chemokine ligand 2)
- DEFB1 (defensin beta 1)
- FABP5 (fatty acid binding protein 5)
- GDF15 (growth differentiation factor 15)
- GEM (GTP binding protein overexpressed in skeletal muscle)
- GRIA2 (glutamate ionotropic receptor AMPA type subunit 2)
- MMP9 (matrix metallopeptidase 9)
- MNDA (myeloid cell nuclear differentiation antigen)
- ODC1 (ornithine decarboxylase 1)
- PDGFC (platelet derived growth factor C)
- PHLDA1 (pleckstrin homology like domain family A member 1)
- PHLDA2 (pleckstrin homology like domain family A member 2)
- RAD23B (RAD23 nucleotide excision repair protein B)
- SERPINA1 (serpin family A member 1)
- SPON2 (spondin 2)
- TFRC (transferrin receptor)
